Organism: Mus musculus
Source: KnockTF
Method: differential expression after knockdown or knockout of a transcription factor or cofactor; direction is not given

Most changed genes, in the source's order (200):
Or1o3, Prl5a1, A730020M07Rik, Rpe65, Ccdc121, Six3, Mixl1, Atp1b4, Or7e178, Myh3, Or8c17, Vgll2, Csrp3, Cited1, Or10g3, Or6aa1, Or8k40, Krt26, Or2y3, Or5b3, Sim2, Or4c3d, Tmco5b, Pdyn, Slc12a1,
Gm4861, Gm4814, Ush2a, Mstn, Tyr, Mageb4, Krt83, Capn11, D430036J16Rik, Foxg1, Trhr2, C8a, Actn2, Cyp4a31, Ferd3l, Or13a22, Adcy8, Serpina6, Or8b12c, Csf3, Abra, Myh8, Tceal7, Ttn, Smgc,
Alb, Oaz3, Sult1e1, Chrna1, Ahsg, Serpina1b, Ostn, Myh4, Slc22a28, Cyp26a1, Npy6r, Trdn, Chrna2, Irx2, Or2a52, Dbx1, Neb, Vmn1r37, Ear7, Gys2, Tnnc2, 1810007D17Rik, Fabp1, Ppy, Cxcl2,
Casq2, Myl1, Nr2e1, Hspb3, Tnnt2, Lce1e, Or13c7c, Cav3, Prg2, Myoz2, Kcnj1, Or5b108, Serpina1d, F2, Timm8a2, Krt36, 1810008I18Rik, Apobec2, Mybph, Fmo6, Umod, Cyp2a5, Ckm, Ear1, Mybphl,
Gm9961, Sln, Ocm, Ampd1, Myom2, Xlr5a, Ccr1l1, Serpind1, Apof, Ces4a, Or10g1b, Ear6, Cadm2, Il25, Gm5168, Cidea, Snap91, Krtap13-20, Acta1, Agxt2, Mylpf, Plg, Slc2a2, Hs3st2, B3gnt3,
Lgsn, Slc5a12, Qrfpr, Defb35, Tcl1b5, Or8k28, Or2n1e, Foxb1, Or1e21, Pax1dt, 1700047E10Rik, Dhrs7c, Or1ad1, Apoa1, Nphs2, Or51k2, Fgg, Nkx6-1, Or3a10, Slc17a1, Khdc1a, Fam167a, Or1x2, Tecrl, Ccnb1ip1,
Ermn, Apom, Slc16a12, Efcab3, Rbm45, 2610028E06Rik, Gpr149, Vil1, Myl4, Trhr, Cga, Gm10220, Svs6, Glra3, Afp, Pde6c, Defb12, Mylk4, 1700095B10Rik, Ttc9b, Cyp2c40, 1700049E15Rik, Fga, Myot, Pabpc6,
Spag11a, A930003A15Rik, Lep, Ptger3, Skint11, Cd40lg, Kera, Or1j4, Sphkap, Cst12, Tnfrsf14, Gh, Fgb, Cntnap4, Or10al6, Il17b, Zfp781a, Sgca, Trpm2, Igfl3, Slc34a1, Serpinb5, Amn, Sertm2, Tpsab1

Perturbed factor: Sall1 (DataSet_11_122)
